# CRCGN015_MCF10A_48H:D20

Organism: Homo sapiens
Source: Harmonizome dataset Carcinogenome Chemical Perturbation Carcinogenicity Signatures
Set type: small molecule perturbation
Association: gene-small molecule perturbation associations by differential expression of gene following small molecule perturbation
Measurement: gene expression by L1000 assay

coumophos 32.42 um perturbation at 48 h in MCF10A (Carcinogenome)

Increased expression (65):
- BAX (BCL2 associated X, apoptosis regulator)
- PSRC1 (proline and serine rich coiled-coil 1)
- CASP1 (caspase 1)
- CARMIL1 (capping protein regulator and myosin 1 linker 1)
- EIF3D (eukaryotic translation initiation factor 3 subunit D)
- CCNJ (cyclin J)
- GFOD1 (Gfo/Idh/MocA-like oxidoreductase domain containing 1)
- IREB2 (iron responsive element binding protein 2)
- TRIB3 (tribbles pseudokinase 3)
- ATF4 (activating transcription factor 4)
- CORO1A (coronin 1A)
- CD1D (CD1d molecule)
- SMN2 (survival of motor neuron 2, centromeric)
- CEP57 (centrosomal protein 57)
- BBS7 (Bardet-Biedl syndrome 7)
- IL15 (interleukin 15)
- GPALPP1 (GPALPP motifs containing 1)
- TIMP2 (TIMP metallopeptidase inhibitor 2)
- GTF2F2 (general transcription factor IIF subunit 2)
- SMU1 (SMU1 DNA replication regulator and spliceosomal factor)
- WDHD1 (WD repeat and HMG-box DNA binding protein 1)
- MMP3 (matrix metallopeptidase 3)
- HKDC1 (hexokinase domain containing 1)
- ANKRD49 (ankyrin repeat domain 49)
- SKA1 (spindle and kinetochore associated complex subunit 1)
- ZMAT5 (zinc finger matrin-type 5)
- SLC5A1 (solute carrier family 5 member 1)
- CAV1 (caveolin 1)
- CNTN1 (contactin 1)
- HIKESHI (heat shock protein nuclear import factor hikeshi)
- CEBPG (CCAAT enhancer binding protein gamma)
- EXOSC5 (exosome component 5)
- DCHS1 (dachsous cadherin-related 1)
- PDIA2 (protein disulfide isomerase family A member 2)
- MMP10 (matrix metallopeptidase 10)
- HAUS6 (HAUS augmin like complex subunit 6)
- KAT6B (lysine acetyltransferase 6B)
- ATXN7L1 (ataxin 7 like 1)
- TAF1A (TATA-box binding protein associated factor, RNA polymerase I subunit A)
- MMP14 (matrix metallopeptidase 14)
- MFAP2 (microfibril associated protein 2)
- TNFRSF10D (TNF receptor superfamily member 10d)
- LOXL1 (lysyl oxidase like 1)
- PIGB (phosphatidylinositol glycan anchor biosynthesis class B)
- E2F8 (E2F transcription factor 8)
- APH1A (aph-1A gamma-secretase subunit)
- JOSD1 (Josephin domain containing 1)
- CPOX (coproporphyrinogen oxidase)
- SPC25 (SPC25 component of NDC80 kinetochore complex)
- TNFAIP8L2-SCNM1 (TNFAIP8L2-SCNM1 readthrough)
- SART1 (spliceosome associated factor 1, recruiter of U4/U6.U5 tri-snRNP)
- PRPF19 (pre-mRNA processing factor 19)
- STIL (STIL centriolar assembly protein)
- HSPA2 (heat shock protein family A (Hsp70) member 2)
- SARS1 (seryl-tRNA synthetase 1)
- CBY1 (chibby 1, beta catenin antagonist)
- PPP2R1A (protein phosphatase 2 scaffold subunit Aalpha)
- CHN1 (chimerin 1)
- GATAD2A (GATA zinc finger domain containing 2A)
- RAB5C (RAB5C, member RAS oncogene family)
- TAF5L (TATA-box binding protein associated factor 5 like)
- VPS37C (VPS37C subunit of ESCRT-I)
- FCRLB (Fc receptor like B)
- RGS20 (regulator of G protein signaling 20)
- CITED2 (Cbp/p300 interacting transactivator with ED-rich tail 2)

Decreased expression (60):
- PSMD10 (proteasome 26S subunit, non-ATPase 10)
- VDAC1 (voltage dependent anion channel 1)
- AKR7A2 (aldo-keto reductase family 7 member A2)
- GNAS (GNAS complex locus)
- MT2A (metallothionein 2A)
- NELFCD (negative elongation factor complex member C/D)
- ISOC1 (isochorismatase domain containing 1)
- PWP1 (PWP1 homolog, endonuclein)
- GPR171 (G protein-coupled receptor 171)
- MSMO1 (methylsterol monooxygenase 1)
- MORC4 (MORC family CW-type zinc finger 4)
- AKR7A3 (aldo-keto reductase family 7 member A3)
- RPN2 (ribophorin II)
- ATP5F1E (ATP synthase F1 subunit epsilon)
- DENR (density regulated re-initiation and release factor)
- TDG (thymine DNA glycosylase)
- S100A8 (S100 calcium binding protein A8)
- PPARG (peroxisome proliferator activated receptor gamma)
- MOK (MOK protein kinase)
- CCSER2 (coiled-coil serine rich protein 2)
- HIBCH (3-hydroxyisobutyryl-CoA hydrolase)
- PABPC1 (poly(A) binding protein cytoplasmic 1)
- SCML1 (Scm polycomb group protein like 1)
- CSE1L (chromosome segregation 1 like)
- IGFBP7 (insulin like growth factor binding protein 7)
- LEMD3 (LEM domain containing 3)
- ATP6V0E2 (ATPase H+ transporting V0 subunit e2)
- GALNT11 (polypeptide N-acetylgalactosaminyltransferase 11)
- TEX10 (testis expressed 10)
- PHF20L1 (PHD finger protein 20 like 1)
- CRY1 (cryptochrome circadian regulator 1)
- NECAB3 (N-terminal EF-hand calcium binding protein 3)
- NDRG3 (NDRG family member 3)
- DHX29 (DExH-box helicase 29)
- AHCY (adenosylhomocysteinase)
- STAU1 (staufen double-stranded RNA binding protein 1)
- TENT5A (terminal nucleotidyltransferase 5A)
- CYFIP2 (cytoplasmic FMR1 interacting protein 2)
- UFSP2 (UFM1 specific peptidase 2)
- KLRC4-KLRK1 (KLRC4-KLRK1 readthrough)
- OAS3 (2'-5'-oligoadenylate synthetase 3)
- NTM (neurotrimin)
- SMYD3 (SET and MYND domain containing 3)
- CHPT1 (choline phosphotransferase 1)
- TSPYL4 (TSPY like 4)
- ESF1 (ESF1 nucleolar pre-rRNA processing protein)
- NUP205 (nucleoporin 205)
- ATP1B3 (ATPase Na+/K+ transporting subunit beta 3)
- CTSL (cathepsin L)
- MPV17L-BMERB1 (MPV17L-BMERB1 readthrough)
- ANKRD10 (ankyrin repeat domain 10)
- SLC35A1 (solute carrier family 35 member A1)
- CD96 (CD96 molecule)
- S100A10 (S100 calcium binding protein A10)
- BMPR1A (bone morphogenetic protein receptor type 1A)
- DMBT1 (deleted in malignant brain tumors 1)
- ACY1 (aminoacylase 1)
- PARP4 (poly(ADP-ribose) polymerase family member 4)
- HSD17B12 (hydroxysteroid 17-beta dehydrogenase 12)
- LOC122539214 (Zinc finger protein LOC122539214)
